Gene set: BRD-K01436366_-666_A375_6.0_h_10.0_um
Species: Homo sapiens
Database: Harmonizome dataset LINCS L1000 CMAP Signatures of Differentially Expressed Genes for Small Molecules
Set type: small molecule perturbation
Association: gene-small molecule associations by differential expression of gene following small molecule perturbation
Measurement: gene expression by L1000 assay

Increased expression (59):
- CDKN1A (cyclin dependent kinase inhibitor 1A)
- CHI3L1 (chitinase 3 like 1)
- RGS2 (regulator of G protein signaling 2)
- EPAS1 (endothelial PAS domain protein 1)
- DCXR (dicarbonyl and L-xylulose reductase)
- LGALS4 (galectin 4)
- BCL6 (BCL6 transcription repressor)
- 1060P11.3
- SLC38A1 (solute carrier family 38 member 1)
- CD24 (CD24 molecule)
- YWHAE (tyrosine 3-monooxygenase/tryptophan 5-monooxygenase activation protein epsilon)
- MUC5B (mucin 5B, oligomeric mucus/gel-forming)
- RUBCNL (rubicon like autophagy enhancer)
- CXCL11 (C-X-C motif chemokine ligand 11)
- AREG (amphiregulin)
- LPIN1 (lipin 1)
- GJA1 (gap junction protein alpha 1)
- H2AC6 (H2A clustered histone 6)
- PLA2G2A (phospholipase A2 group IIA)
- TFRC (transferrin receptor)
- PTPRO (protein tyrosine phosphatase receptor type O)
- TSPAN5 (tetraspanin 5)
- TFPI (tissue factor pathway inhibitor)
- C4BPA (complement component 4 binding protein alpha)
- MMD (monocyte to macrophage differentiation associated)
- MMP12 (matrix metallopeptidase 12)
- MALL (mal, T cell differentiation protein like)
- GPX2 (glutathione peroxidase 2)
- MTUS1 (microtubule associated scaffold protein 1)
- SRC (SRC proto-oncogene, non-receptor tyrosine kinase)
- TUBB2A (tubulin beta 2A class IIa)
- INSIG1 (insulin induced gene 1)
- S100A8 (S100 calcium binding protein A8)
- MMP7 (matrix metallopeptidase 7)
- RGS13 (regulator of G protein signaling 13)
- IL1R1 (interleukin 1 receptor type 1)
- NOTCH1 (notch receptor 1)
- H1-2 (H1.2 linker histone, cluster member)
- SOX9 (SRY-box transcription factor 9)
- BSG (basigin (Ok blood group))
- H2BC12 (H2B clustered histone 12)
- MME (membrane metalloendopeptidase)
- CCDC85B (coiled-coil domain containing 85B)
- NDNF (neuron derived neurotrophic factor)
- SAT1 (spermidine/spermine N1-acetyltransferase 1)
- PCK1 (phosphoenolpyruvate carboxykinase 1)
- AKR1B10 (aldo-keto reductase family 1 member B10)
- WASHC4 (WASH complex subunit 4)
- SIK1 (salt inducible kinase 1)
- ZFP36 (ZFP36 zinc finger CCCH-type)
- SPINK1 (serine peptidase inhibitor Kazal type 1)
- ZBTB18 (zinc finger and BTB domain containing 18)
- JPT1 (Jupiter microtubule associated homolog 1)
- EZR (ezrin)
- ALDH2 (aldehyde dehydrogenase 2 family member)
- MAN1A1 (mannosidase alpha class 1A member 1)
- SLC30A1 (solute carrier family 30 member 1)
- TM4SF4 (transmembrane 4 L six family member 4)
- VCL (vinculin)

Decreased expression (52):
ACTN1, ADCY1, ALDH1A3, ASNS, BTN3A2, C2CD5, CBR3, CD96, CDH6, CPVL, CXCL12, CXCL8, DCLK1, DEK, DNPH1, EFS, ERBB3, GALNT11, GNAS, HLA-DPA1, HLA-DPB1, HLA-DQB1, HLA-DRA, HOMER3, HOXA10,
IFRD2, IGFBP3, JADE2, KCNS3, KEAP1, KRT18, LY6E, MDK, MLLT11, MOK, MRPS2, NID1, NRN1, PDGFC, PLSCR3, PRC1, PRDX2, PRSS23, SNX10, SUCLG2, TFAP2B, TLCD3A, TPBG, TRIP6, TYMS,
USP34, VCAN
